# YL-60

Organism: Homo sapiens
Source: Enrichr library LINCS L1000 Chem Pert Consensus Sigs
Set type: genes differentially expressed after treatment with a drug or compound
Resource: https://maayanlab.cloud/sigcom-lincs/#/Download

Up-regulated or higher (245):
A2M, ACP5, ACSL5, ACTN1, ADI1, AEBP1, AGR2, AKAP12, AKR1A1, ALOX5, AMDHD2, AOC1, APOBEC3G, APOD, ARHGDIB, ARHGEF9, ARID5B, ARMCX1, ARMCX6, BBIP1, BHLHE41, BLNK, CALML4, CAMK2N1, CANT1,
CAPN3, CCL13, CCL18, CCL2, CCN3, CD320, CD44, CD48, CD52, CD86, CDC20, CDK4, CDKN1B, CENPU, CLCA1, CLDN3, CLMN, COL14A1, COL15A1, COL1A2, COL21A1, COX15, CPA3, CPM, CTSC,
CTSH, CYP1B1, DAAM1, DAB2, DACH1, DDX60, DIPK1A, DPP4, EIF1AY, EIF3A, EIF5B, ELF3, EMP1, ENTPD1, EPCAM, F13A1, FAR2, FBXO11, FCER2, FCGBP, FCGR2A, FCGR2B, FGL2, FOXG1, FRZB,
FUCA1, GABRP, GALC, GALNT6, GALNT7, GATM, GOLGA8A, GSDME, GUCY1A1, GYPC, HDAC9, HERC6, HMG20B, HMGB2, HMGCS2, HMGN2, HOXB6, IFI27, IFI44, IFI44L, IFIT1, IGFBP2, IGFBP5, IKBKE, IL1R1,
IL27RA, IPO13, ITGB3BP, JAG1, JAM3, JCHAIN, KCNAB1, KCTD12, KIAA0753, KLHL21, KMO, KRT15, KRT19, KRT20, KRT8, LGALS1, LGALS3, LGALS4, LGALS9, LGR5, LMNA, LRRC17, LSP1, LTBP3, LTF,
LY75, LYZ, MAGEA12, MAGEA3, MAGEA6, MAOB, MAPKAPK5, MCOLN1, MDK, ME2, MGP, MS4A4A, MS4A6A, MX1, MYH11, NCF2, NCF4, NEDD9, NEK3, NFIB, NR2F2, NRIP1, NSMCE4A, NTRK2, NUDT4,
ODC1, OGFOD3, OLFM4, ORC5, OSR2, PALLD, PCNA, PDZRN3, PEG10, PFDN5, PHTF2, PIP, PLA2G7, PLAGL1, PLAT, PLGRKT, PLN, PLP2, POLE2, PON2, POP5, POSTN, POU2AF1, PPIH, PPP2R5E,
PRR7, PTPRO, RAB20, RARRES1, RBM38, RFC2, RFC3, RGS10, RNASE1, RNF43, RPIA, RPS4Y1, RRM2, RRS1, RTN1, SCGB1D2, SCGB2A2, SEC23A, SELENOP, SERPINA1, SFRP4, SHTN1, SLC11A2, SLC24A3, SLC26A3,
SLC38A6, SLC47A1, SMAD1, SOBP, SORBS2, SPAG1, SPARCL1, SPTSSA, SSX1, STAB1, SUV39H1, SVIL, TASP1, TAX1BP3, TCF4, TCF7L2, TCL1A, TDRD12, TDRD3, TFPI2, TGFBI, THBS2, TIMM9, TM9SF3, TMC5,
TMEM176A, TMEM176B, TNFSF13, TNIK, TPSAB1, TPSB2, TRIM2, TRMT5, TSC22D1, TSPAN8, TUBB6, UBE2E3, UGT2B17, VRK1, VTCN1, WDR13, ZBTB18, ZDHHC6, ZFP36L2, ZNF12

Down-regulated or lower (248):
APBB2, SLC35G2, CYC1, ASAP1, NDRG1, SLC16A7, TMEM41B, AKR1C2, CTSV, SLCO4A1, FABP4, AHCYL2, MT1E, VKORC1, BASP1, SET, NNMT, PSAT1, FABP5, SERF2, TFPI, ABCG1, DNAJB6, NOTCH1, CXCL13,
ADD1, DEFB1, EIF5A, NPC1, MGLL, RET, RRP8, NSG1, NR4A2, IFRD2, SPAG9, SMARCA1, ARG2, ADAM10, FOXO1, RRAS2, NEFM, THBD, LSM5, STX1A, TAL1, PLS3, EPB41L3, S100A10, PLOD2,
HLA-B, IDO1, CCDC86, CHN1, ACLY, SERPINB3, NRIP3, ATF4, GABARAPL1, RBMS1, SLC39A14, SELENOW, FBXO2, AHR, GSTM3, CHP1, CHMP4A, LPL, QDPR, SCML2, S100P, ID1, VPS28, S100A12, SLC7A11,
CEBPB, ADIPOR2, DYNLRB1, CAV2, PRRC2B, LEPR, TPM4, LMAN1, CARHSP1, ENPP1, HSD17B2, GAP43, ATP9A, MT1M, S100A9, SLC9D1, SERPINA3, BCAT1, CDC42SE1, TAGLN3, OSMR, DNAJB1, RBP4, FZD6, TSPAN7,
ETS1, DNMT3B, VASP, AKR1C1, HIPK3, ADIRF, ARHGAP32, ZMIZ1, GFPT2, ALDH8A1, RNF4, ME1, S100A2, STOM, ITPR3, SLC1A3, STK10, CDKN1C, ARG1, YIF1A, TNFRSF10B, SPRR3, CPD, ANXA10, MAP4K4,
PIK3C2A, SERPINH1, TLR4, SLC6A14, MAP1LC3B, JMJD6, SLC75A1, IKZF1, PPP2R1B, DSP, DEFB4A, CST4, ZC3HAV1, HAMP, ST3GAL1, GPR161, RAB23, ATP6V1D, KIF1A, FCN3, INA, DNMT3A, HERPUD1, ENSA, AGO2,
HTR3A, PLP1, CASP2, GJA1, GLTP, PTGER3, AKR1C3, PGK1, SIK1, KDM3A, NR1D2, COX7A2, BEX3, SORD, HAL, CGA, GRPEL1, HNRNPH1, CANX, VNN1, ABHD4, BEX1, KRT10, OPHN1, SERPINB4,
ELAVL1, AHNAK2, PLEC, KYNU, SLC38A2, DDIT4, HACD1, CX3CR1, TNFAIP6, SST, KCNJ15, HMOX1, LOX, PDE4D, NQO2, CYCS, GAL, GAPVD1, HSPA1A, BCHE, COL8A1, FLNB, WASL, SERPINB9, EDNRB,
EIF5, CTH, NGRN, SLC18A2, MAP2K1, ETNPPL, CERS2, OGDHL, CHAC1, DNAJA1, SCD, SPTBN1, SOD2, UGCG, ZW10, EFHD1, PNPLA3, PLAC8, MAFB, INHBE, HPGD, CBS, DNAJA3, PTGES, IMPA2,
PDZD2, TNS3, MSX1, RGCC, PSMB8, EDEM3, SYNGR3, PVALB, TES, CDH2, NFAT5, ASS1, BAALC, RND3, PTX3, MXRA7, STMN2, RIPOR2, FASTKD5, FLRT3, NTS, HP, HINT1
